Organism: Homo sapiens
Source: Enrichr library LINCS L1000 Chem Pert
Set type: genes differentially expressed after treatment with a drug or compound
Resource: https://clue.io/

Up-regulated or higher (62):
PMAIP1, HBEGF, RFC2, PPP1R15A, H2BC5, CKB, GADD45A, GDF15, PLN, CALB1, CCN1, VEGFA, ZFP36, EGR1, CITED2, REG1A, PSPH, CEMIP, FST, CLU, SIK1, ZNF423, FOS, CADM1, ACTG2,
ICAM1, KCNK1, DUSP2, ADAMTS1, NR4A1, CD55, GADD45B, CSRP1, PDHX, H2BC12L, H2BC12, RAMP1, MAFF, ID4, GEM, CIRBP, PNP, ZMAT3, DUSP14, H1-2, TNFRSF12A, DKK1, HDAC9, FBLN1, TMOD1,
BTG2, PSMC3IP, SERPINI1, RBPMS, H2BC7, DNAJC6, H2AC6, DUSP1, ZBTB18, ATF3, IFITM1, CDKN1A

Down-regulated or lower (37):
- ADAM10 (ADAM metallopeptidase domain 10)
- ASPM (assembly factor for spindle microtubules)
- CA12 (carbonic anhydrase 12)
- CCNF (cyclin F)
- CDC20 (cell division cycle 20)
- CDKN3 (cyclin dependent kinase inhibitor 3)
- CENPF (centromere protein F)
- CSTA (cystatin A)
- DLGAP5 (DLG associated protein 5)
- EGFR (epidermal growth factor receptor)
- ERBB2 (erb-b2 receptor tyrosine kinase 2)
- FMO2 (flavin containing dimethylaniline monoxygenase 2)
- GATA3 (GATA binding protein 3)
- HMG20B (high mobility group 20B)
- HMOX1 (heme oxygenase 1)
- HSPA1A (heat shock protein family A (Hsp70) member 1A)
- IARS2 (isoleucyl-tRNA synthetase 2, mitochondrial)
- KCNJ15 (potassium inwardly rectifying channel subfamily J member 15)
- KIF14 (kinesin family member 14)
- KRT7 (keratin 7)
- LGALS1 (galectin 1)
- LTF (lactotransferrin)
- LXN (latexin)
- LY75 (lymphocyte antigen 75)
- MLPH (melanophilin)
- NRIP1 (nuclear receptor interacting protein 1)
- PDGFD (platelet derived growth factor D)
- PFN2 (profilin 2)
- PIK3C2B (phosphatidylinositol-4-phosphate 3-kinase catalytic subunit type 2 beta)
- PLK1 (polo like kinase 1)
- PRAME (PRAME nuclear receptor transcriptional regulator)
- PRKCD (protein kinase C delta)
- RARRES1 (retinoic acid receptor responder 1)
- SLC16A3 (solute carrier family 16 member 3)
- TFF1 (trefoil factor 1)
- TPBG (trophoblast glycoprotein)
- VCAN (versican)

Gene list: LJP005 BT20 24H-mitoxantrone-0.37
